Increased drug resistance in PC-9, Gefitinib 30.0 nM
Homo sapiens, BioGRID ORCS

KO of the hit genes results in increased resistance to gefitinib

Cells: PC-9 (Lung Adenocarcinoma Cell Line)
Setup: Drug Exposure, 17 Days, Gefitinib 30.0 nM
Phenotype: response to chemicals
Library: TSG targeted CRISPRn library (Elledge, 2017) (CRISPRn, knockout, Cas9)
Format: Pool, positive selection
Genes scored: 498
Analysis: MaGeCK
Hit criterion: Score.4 (FDR) < 0.01
Study: Liao S (2017), PMID 28167502

Hits (34):
- PTEN (phosphatase and tensin homolog): Rank 1
- NF1 (neurofibromin 1): Rank 2
- SMAD4 (SMAD family member 4): Rank 3
- TGFBR2 (transforming growth factor beta receptor 2): Rank 4
- MAP3K1 (mitogen-activated protein kinase kinase kinase 1): Rank 5
- RASA1 (RAS p21 protein activator 1): Rank 6
- ARID2 (AT-rich interaction domain 2): Rank 7
- SPRED2 (sprouty related EVH1 domain containing 2): Rank 8
- KHDC4 (KH domain containing 4, pre-mRNA splicing factor): Rank 9
- PBRM1 (polybromo 1): Rank 10
- KEAP1 (kelch like ECH associated protein 1): Rank 11
- CIC (capicua transcriptional repressor): Rank 12
- KANSL1 (KAT8 regulatory NSL complex subunit 1): Rank 13
- KDM5C (lysine demethylase 5C): Rank 14
- RB1 (RB transcriptional corepressor 1): Rank 15
- KDM6A (lysine demethylase 6A): Rank 16
- USP28 (ubiquitin specific peptidase 28): Rank 17
- BIRC6 (baculoviral IAP repeat containing 6): Rank 18
- CCAR1 (cell division cycle and apoptosis regulator 1): Rank 19
- NF2 (NF2, moesin-ezrin-radixin like (MERLIN) tumor suppressor): Rank 20
- IRF2BP2 (interferon regulatory factor 2 binding protein 2): Rank 21
- ARID1B (AT-rich interaction domain 1B): Rank 22
- MAP2K4 (mitogen-activated protein kinase kinase 4): Rank 23
- CDKN1A (cyclin dependent kinase inhibitor 1A): Rank 24
- PAWR (pro-apoptotic WT1 regulator): Rank 25
- MED23 (mediator complex subunit 23): Rank 26
- CUL3 (cullin 3): Rank 27
- ARID1A (AT-rich interaction domain 1A): Rank 28
- MAP3K4 (mitogen-activated protein kinase kinase kinase 4): Rank 29
- PIK3R1 (phosphoinositide-3-kinase regulatory subunit 1): Rank 30
- ERRFI1 (ERBB receptor feedback inhibitor 1): Rank 31
- THRAP3 (thyroid hormone receptor associated protein 3): Rank 32
- SENP8 (SUMO peptidase family member, NEDD8 specific): Rank 33
- SMARCB1 (SWI/SNF related BAF chromatin remodeling complex subunit B1): Rank 34
